# BRD-K93034159_-666_A375_6.0_h_10.0_um

Organism: Homo sapiens
Source: Harmonizome dataset LINCS L1000 CMAP Signatures of Differentially Expressed Genes for Small Molecules
Set type: small molecule perturbation
Association: gene-small molecule associations by differential expression of gene following small molecule perturbation
Measurement: gene expression by L1000 assay

Increased expression (94):
- MAFF (MAF bZIP transcription factor F)
- RGS16 (regulator of G protein signaling 16)
- TAF1D (TATA-box binding protein associated factor, RNA polymerase I subunit D)
- PMAIP1 (phorbol-12-myristate-13-acetate-induced protein 1)
- CXCL2 (C-X-C motif chemokine ligand 2)
- FBLN1 (fibulin 1)
- FOS (Fos proto-oncogene, AP-1 transcription factor subunit)
- ATF3 (activating transcription factor 3)
- FGFR2 (fibroblast growth factor receptor 2)
- CCNL1 (cyclin L1)
- ARID5B (AT-rich interaction domain 5B)
- FHL2 (four and a half LIM domains 2)
- RRP12 (ribosomal RNA processing 12 homolog)
- KLF4 (KLF transcription factor 4)
- DUSP14 (dual specificity phosphatase 14)
- SFRP4 (secreted frizzled related protein 4)
- HES1 (hes family bHLH transcription factor 1)
- JUNB (JunB proto-oncogene, AP-1 transcription factor subunit)
- GADD45B (growth arrest and DNA damage inducible beta)
- ZFP36 (ZFP36 zinc finger CCCH-type)
- FOSB (FosB proto-oncogene, AP-1 transcription factor subunit)
- CSRP1 (cysteine and glycine rich protein 1)
- NR4A3 (nuclear receptor subfamily 4 group A member 3)
- IER5 (immediate early response 5)
- CPA3 (carboxypeptidase A3)
- RGS1 (regulator of G protein signaling 1)
- IGFBP5 (insulin like growth factor binding protein 5)
- 1060P11.3
- FAS (Fas cell surface death receptor)
- GEM (GTP binding protein overexpressed in skeletal muscle)
- DDIT3 (DNA damage inducible transcript 3)
- NRIP1 (nuclear receptor interacting protein 1)
- EIF4A1 (eukaryotic translation initiation factor 4A1)
- IL6 (interleukin 6)
- KLF2 (KLF transcription factor 2)
- DDB2 (damage specific DNA binding protein 2)
- STC2 (stanniocalcin 2)
- HBEGF (heparin binding EGF like growth factor)
- KLF6 (KLF transcription factor 6)
- ZNF331 (zinc finger protein 331)
- PTGER4 (prostaglandin E receptor 4)
- KLF10 (KLF transcription factor 10)
- EGR2 (early growth response 2)
- SLC2A3 (solute carrier family 2 member 3)
- MYC (MYC proto-oncogene, bHLH transcription factor)
- SESN1 (sestrin 1)
- TIGAR (TP53 induced glycolysis regulatory phosphatase)
- NR4A2 (nuclear receptor subfamily 4 group A member 2)
- CDKN1A (cyclin dependent kinase inhibitor 1A)
- CD24 (CD24 molecule)
- GDF15 (growth differentiation factor 15)
- PPIF (peptidylprolyl isomerase F)
- RRAD (RRAD, Ras related glycolysis inhibitor and calcium channel regulator)
- NR4A1 (nuclear receptor subfamily 4 group A member 1)
- MXRA5 (matrix remodeling associated 5)
- XIST (X inactive specific transcript)
- JUN (Jun proto-oncogene, AP-1 transcription factor subunit)
- DUSP1 (dual specificity phosphatase 1)
- IER2 (immediate early response 2)
- MCL1 (MCL1 apoptosis regulator, BCL2 family member)
- KRT8 (keratin 8)
- PPP1R15A (protein phosphatase 1 regulatory subunit 15A)
- RGS2 (regulator of G protein signaling 2)
- BTG2 (BTG anti-proliferation factor 2)
- SRSF7 (serine and arginine rich splicing factor 7)
- TOB1 (transducer of ERBB2, 1)
- ZMAT3 (zinc finger matrin-type 3)
- RHOB (ras homolog family member B)
- TNFAIP3 (TNF alpha induced protein 3)
- DUSP5 (dual specificity phosphatase 5)
- DNAJB1 (DnaJ heat shock protein family (Hsp40) member B1)
- CTSK (cathepsin K)
- CADM1 (cell adhesion molecule 1)
- SDC4 (syndecan 4)
- EGR1 (early growth response 1)
- CXCL8 (C-X-C motif chemokine ligand 8)
- DKK3 (dickkopf Wnt signaling pathway inhibitor 3)
- CCN2 (cellular communication network factor 2)
- CILP (cartilage intermediate layer protein)
- ADM (adrenomedullin)
- TRIM22 (tripartite motif containing 22)
- VTCN1 (V-set domain containing T cell activation inhibitor 1)
- EGR3 (early growth response 3)
- DNAJB2 (DnaJ heat shock protein family (Hsp40) member B2)
- TIPARP (TCDD inducible poly(ADP-ribose) polymerase)
- IFRD1 (interferon related developmental regulator 1)
- FDXR (ferredoxin reductase)
- ZFP36L2 (ZFP36 like 2 zinc finger CCCH-type)
- CCN1 (cellular communication network factor 1)
- HSPA2 (heat shock protein family A (Hsp70) member 2)
- PHLDA3 (pleckstrin homology like domain family A member 3)
- IER3 (immediate early response 3)
- DEPP1 (DEPP autophagy regulator 1)
- ADAMTS1 (ADAM metallopeptidase with thrombospondin type 1 motif 1)

Decreased expression (51):
PECAM1, KIF18B, TPX2, CDK1, SLC16A3, TMSB15A, AKR1C3, RPS11, KIF23, KIF2C, ARL6IP5, RHOBTB3, CCNF, GPSM2, DLGAP5, SPC25, TOP2A, S100A7, PIR, AURKA, RBM47, NTS, CENPA, CDC20, KIF14,
UBE2S, PIMREG, TM4SF1, PBK, CA12, BIRC5, GTSE1, ADGRF5, BUB1, PLK1, DEPDC1, IQGAP2, IKZF1, MKI67, NDC80, ANP32A, CENPF, MGLL, ASPM, UBE2C, KIF4A, NETO2, KIF20A, NES, SLAMF7,
CCNA2
